# Niclosamide Progression Endometriosis Experimental GSE79698 1

Organism: Mus musculus
Source: Enrichr library RNAseq Automatic GEO Signatures Mouse
Set type: genes differentially expressed between conditions of a GEO RNA-seq study

Up-regulated or higher (250):
Tmed5 Ggta1 Acap1 Casp1 Osbpl8 Stat1 Themis Tnfrsf14 Gm21370 1700001J11Rik Gimap6 Apol10b Ighv1-62-2 Igkv1-117 Ubash3a Tbx21 Trac Parvg Il2rb Pvrig H2-M3 Cd2 Cysltr1 Fam111a Art2b
Fcrl6 Klrd1 Ctbs Cd8b1 Ighv1-84 Il12rb2 Gbp5 Cyp4v3 Ms4a4b Pabir2 Zdhhc2 Ifi205 Zfp991 Dram2 Gbp11 Klra2 Cd96 Trim5 Klrc1 Klre1 Igkv10-96 Cd302 Tm6sf1 Marco Ms4a6c
Marchf1 Sdccag8 Klra3 Fasl Crtam Dlg2 Ly6a2 Fut8 Abcg3 Pkib Skap1 Ctso Hopx Gm43302 Fmo2 Bnip3 Tdrd9 Zfp429 Sectm1a Ly9 Il15ra Endou Gm12185 Igkv16-104 RP23-145I16.3
Klrb1b Dnaaf3 Gm10359 Tasl Sgk3 Epha3 Dglucy Procr Nuggc Gm5084 Gm12254 Ighg2c Gphn Snx5 Igha Gpr65 Igkc Zfp277 Klri2 Fgl2 Oosp1 B2m Gas2l3 Gvin-ps6 Id2
Gm12671 Cd226 Fyb1 Atp8b4 Wrn Igkv5-43 Tnfrsf17 Ccr2 Jchain Klrc2 Ctsw Igkv3-10 Cd86 Gvin4 Il18 Gldc Zfp120 Vdac3-ps1 Apool Ighv9-2 Ighv1-56 Gm4841 Nkg7 BC028528 Trbv2
Pgap1 Cd8a Nrgn Prf1 Ptprc Igsf6 Ppp3cc Ppt1 Rbbp8 Aif1 Rgs1 Spn Lyz1 Gvin3 Gng2 Trp53inp1 Zfp268 Sp140 Cd27 Pfkfb3 Gvin-ps2 Apol7c Bhlha15 Xcr1 Tent5c
Gbp7 Cst7 Klrk1 Aire Pglyrp2 Arhgap15 Clec1b Trgc2 Iigp1c Prg2 Ncapg2 H2-Q6 Lnpep Nampt Ly6c2 Cd180 Gimap9 Ighg2b Phf11b Tnn Slamf8 Slc43a3 P2ry10 Gbp4 Serpina3f
Zfp729b St8sia4 Slamf7 Prelid2 Lck Gbp3 Ighv1-63 Cd200r4 Sh2d1a Hpse Gbp8 Gimap4 Tdo2 Cd300e Septin1 Gimap7 Gbp2b Rap1a Sh2d2a Gpr141 Gm13292 Pde3b Cxcl9 Igkv4-86 Cd48
Cd3d Abcb1b H2-Q4 Ifi209 Klri1 Clec12a Ighv1-26 Snx10 Ms4a6b Tlr12 Or1o3 Evi2a Tnfrsf21 Acsl4 Ighv3-6 Cd28 Spef2 H2-Q7 Trbv29 Gpr174 Rp2 Cysltr2 Trbc1 Ccr5 Trbc2
H2-M2 Slc28a2 Cd160 Asnsd1 Cerkl Rnase6 Gbp6 Igkv14-111 Rabgap1l Insl6 Stk26 Ido2 Fundc1 Psmb9 Cd3g Calhm6 Clec2g Zfp984 Gm5970 Itgb7 Cxcr6 H2-Q5 Runx2 Ighv1-54 Gbp10

Down-regulated or lower (250):
Flna, Cd300ld5, Slc16a14, Fstl3, Thbd, Ggt1, Zcchc14, Ptprs, Npr3, Igsf9, Dact3, Kank1, Id3, Pgbd5, Slc24a3, Pcdhb9, Mical3, Mtmr11, Rasal1, Eln, Scarf2, Togaram2, Siglece, Ehd2, Afap1,
Lnx2, Nptx2, Tmem200a, Aldh1a2, Mark1, Atf5, Olfm2, Tnfrsf19, Igf1r, Slc38a1, Adcy5, 2310022B05Rik, Myl9, Ltbp1, Trem1, Cacna1c, Gramd4, Myh10, Tead3, Bmp6, Pdlim7, Adamts5, Irag1, Vcl, Mrc2,
Acta2, Tmem252, Marveld1, Adcy6, Hspa2, Mmp17, Gja1, Bmp4, Dennd2b, Rbpms, Palld, Bmpr1b, Col10a1, Bdnf, Rasl11b, Rab23, Adh1, Creb3l2, Bag2, Dpysl3, Ptpn14, Fbn2, Ntn1, Gadd45g, Tagln,
Amer2, Mid1, Shc3, Spef1, Lrg1, Col5a1, Fndc10, Lmod1, Tenm4, Kcnk2, Adgra2, Ltbp4, Dnm1, Mtcl1, Itih3, Fras1, Mcam, Trpc4, Slfn4, Mmp9, Thbs4, Wasf1, Kif26b, Igfbp2, Ccdc107,
Kcnmb1, Frem2, Gm4204, Stard13, Ppp1r14a, Ttc28, Kank2, Gm42957, Arhgap1, Wscd2, Sprr2b, Prss23, Asic2, Twist1, Erdr1x, Pgm5, Nav1, Mmp23, Nap1l5, Filip1l, Nav2, Cemip, Tspan13, Tnrc18, C2cd4a,
Fat1, Trpc3, Lbhd2, Syde1, Nlgn2, Tmem132a, Pcdhb2, Cdh3, Gpc4, Wnt5b, Galnt16, Slc16a2, Cspg4, Soat2, Zfhx3, Kirrel1, Syde2, Epas1, Kcnh2, Vwa2, Gja5, Ilk, Ccdc3, Dbn1, Htra3,
Csnk2a1-ps3, Ror2, Prima1, Plppr3, Itga10, Fgf16, Camkk1, Elapor2, Plekhg2, Lpp, Aqp5, Mtus2, Kcns1, Zfp827, Htr1b, Lrtm2, Nrtn, Arhgef17, Kcnf1, Glis2, Scx, Tubb4a, Dlc1, Dab2ip, Net1,
Galnt17, Plekha6, Nipal4, Acox2, Slc6a17, Hspg2, Nkd1, Cxcl14, Rgma, St6galnac5, Sparcl1, Gabrb3, Cnksr3, Apba1, Mtss2, Nup62cl, Kalrn, Col12a1, Osbpl5, Adra1d, Slc16a12, Amotl2, Nacad, Nmur2, Nbl1,
Zfp819, Psd, Ldhb, Csf3r, Aif1l, Rab4a, Auts2, Pitpnm3, Il1r2, Acer2, Id4, Nudt10, Fat2, Lama1, Fhdc1, Klf7, Nkd2, Klk10, Itga8, Ndrg4, Ephb4, Siglecf, Rasl11a, Tmem35a, Ptprt,
Rusc2, Myh11, Caskin2, Malrd1, Map1b, Zmat3, Dlgap1, Dkk2, Spry1, Il17b, Chad, Npas4, Hip1, Fxyd6, Thsd4, Cxcr2, Meis1, Actn1, Sulf2, Rbfox2, Lzts2, Fndc4, Rerg, Pam, Cald1

Study: GSE79698
